Organism: Rattus norvegicus
Source: Enrichr library TG GATES 2020
Set type: genes differentially expressed in rat or human cells and tissues after a compound
Resource: https://toxico.nibiohn.go.jp/english/

Genes (35):
Akr1c1 Akr1c12 Akr1c3l1 Bhlhe40 Cep152 Crybg2 Dnajb6 Dnajb9 Egr1 Ephx2 Hamp Herpud1 Hyls1 Il6r Jun Jund Klf10 Letm1 LOC100912167 LOC102555400 Lpin1 Mt2 Nedd9 Pcp4l1 Per2
Proser2 Pxmp4 Retreg1 Rragd Shisa3 Skil Sparcl1 Ssx2ip Tcp11l2 Vps13c

Gene list: 24hr nicotinic acid
